# ZF-TF 70/fulvestrant GSE27444 mcf7:22

Organism: Homo sapiens
Source: Enrichr library MCF7 Perturbations from GEO
Set type: genes differentially expressed in MCF7 cells after a perturbation
Resource: http://www.ncbi.nlm.nih.gov/geo/

Up-regulated or higher (372):
CTSL KIAA1191 LINGO1 ZFP36L2 ATXN10 OSTC SLITRK6 TMED10 S100A16 HLA-A SLC44A2 ABCG2 CRYBG1 S100A11 JTB SH2B2 PXMP4 LIMCH1 TUSC1 SYPL1 ANXA5 EEF1A2 TSTD1 RPL13AP6 TMBIM6
ATP6AP2 SUMO3 EIF3CL SKP1 YWHAQ ATP6AP1 BSG RPS25 BMP7 UBA52 PKM S100A10 PPIC PRDX4 MUC1 PDXK NGRN CKMT1A LY6E AP2S1 SLC1A5 PSAP RUSC1 GLO1 CIB1
HLA-C GNAS RAB25 NET1 UQCRQ PPT1 PPIB CTSH ATP5F1E OS9 CD81 SOD1 CYB561 PDIA3 QARS TMBIM4 TARP MYL6 ID2 SYNGR2 KDELR2 DAP SQOR MYO5C PRSS3P2
TTC3 AGPAT1 CORO1B TMED9 HYOU1 RHOV COTL1 ATP5MG ITM2B DEK SSR2 C12orf57 GPX4 ATP1B1 ID1 RPL24 CCDC47 CEBPB PRDX1 TNFRSF12A PSORS1C2 KCNN4 KDELR1 HIGD2A RNASEK
RPS14P3 TUFT1 MIF TM9SF2 TM4SF1 RPN2 DDIT4 CYFIP1 ASMTL TAGLN2 CANX HOMER2 C14orf132 SHISA2 HSPA1B HLA-E IQGAP1 POLR2J CAPNS1 LAMTOR5 NDUFB2 CDC37 ID3 STOM NDUFC2
TXNIP CLIC1 ARL6IP5 ETFA PGK1 TOB1 CLDN1 ZFP36L1 TMEM14C ERBB3 ATF4 TUFM AGR2 GARS1 SH3BP4 AMZ2 GSTM3 CXCR4 MT1X DBI SDC1 NR3C1 GLB1 CUTA HERPUD1
DSTN PRKCSH COX7C RPA3 ADIPOR1 SPPL2A ZNF185 C19orf33 MT1F MARCKS IGFBP5 CD63 TAX1BP3 ATP5PF HINT1 HLA-F HMGN1 PSMC5 MORF4L1 ZDHHC16 DDR1 S100A4 HLA-J PUF60 UQCR11
GGCT EEF1G GYG1 CERS6 REEP5 ARL6IP1 COX4I1 EEF2 APPBP2 CD24 CPE UBE2A RHBDD2 ZNF385A COX6B1 PIP KRT80 NDUFA1 HACD2 TACSTD2 COX8A ECH1 ATP5F1A PREX1 TMA7
CRTC3 PRSS2 NOP53 BASP1 DAG1 BTG1 IRF2BPL CLDN7 KRT10 ANXA2 IER2 PARK7 TXNDC12 SEC16A YWHAB TTC19 SELENOP ASS1 HSBP1 CYP4Z1 CCNG1 NDUFB5 TMEM123 BEX3 SSR4
TRIP6 ABCC3 CSNK1A1 RPS11 ATP6V1F ZFAS1 BAMBI HSPE1 NDUFA13 SPCS1 UQCRH ASPH LASP1 TMEM97 TXNDC5 RHOA GDI2 POR ELOB CHMP3 NHP2 SKIC8 CAP1 CETN2 RPL34
UBB MDH2 NPDC1 PGRMC1 PCK2 COX7A2 RPS29 PRDX5 PABPC3 BACE2 TSC22D1 SLPI S100P MISP NDUFB11 TSPAN1 ANXA6 ARPC1A PHGDH MUCL1 NEU1 ATOX1 F2RL1 ZNF217 S100A6
BGN RPL35 MSMB TSPAN13 MAL2 LYSMD2 RHOBTB1 CERS2 CD36 ITGAV CRISP3 EIF3K RPL26 JUP ALDH3B2 RPL21 RPL11 RNASET2 MT1H MKRN1 SEMA3F TMEM147 SH3BGRL RPS9 ATP5PD
CHCHD10 CEACAM6 MAGED1 SLC75A1 NME1 AQP3 CHMP4B PFDN5 COX6A1 DKK1 COXFA4 CPS1 ECM1 MB XBP1 NUPR1 MT2A NCOA3 GCA SPINT2 PDIA6 PTTG1IP RCN1 PPA1 COX5A
HLA-B TPD52L2 RPS5 IER5 GOLPH3 RPL28 CSTA SEC11A PRKCD ALDOA RPN1 TMEM59 HK1 GSS ATRAID TENT5A PRKAR1A OST4 S100A14 TRGC2 MTCH1 RABAC1 NQO1 FBP1 PLEKHF2
ABHD17C ALDH3A1 GRN DPM1 GPI NME7 B2M WNT5A P4HB LRATD2 EBPL COX5B MRC2 CST3 PSME1 CAMK2N1 HSPA1A RPL13 BCAP31 SAT1 MKNK2 HLA-G

Down-regulated or lower (228):
PHB2, MZT2A, CDV3, DHCR7, RPS21, H2AC19, LOC100288985, NOP10, SLC6A14, MCM2, H2BC12L, LDOC1, PFDN4, SCRN1, ZWINT, LINC00052, DCPH1, NDUFAB1, SNHG6, PTP4A1, AP3S1, H2AJ, BAG3, IFI44, HSPA8,
RPL41, SLC7A5, GDI1, GFRA1, TMEM64, IFITM1, RPS20, FDFT1, TUBB6, RPL7A, H2BC12, BCAS2, EIF4A3, GREB1, RPL36AL, LAPTM4B, CA12, PSMB5, TSKU, HNRNPAB, NPM1, IFI44L, QPRT, RPL19, CD47,
SLC25A6, POLE3, GLA, ELOVL5, ELOVL2, DYNLT3, C12orf75, TPBG, TMSB4X, GTF3C6, TUBA1B, PRDX6, KRT8, H2AC6, PARD6B, RPL32, RHOBTB3, HSP90AA1, ISG15, CKS1B, EVL, RAN, NUCLEOLIN, RPL9, MT-CO1,
NHERF1, EIF3E, RRM2, TFF1, RPLP0, RPS6, PTP4A2, SNRPA1, IGFBP4, IGF1R, FABP5, NAT1, IFIT1, H2AZ1, GATA3, NRAS, IFI30, ODC1, RPSA, RPL12, SH3BP5, DYNLL1, NRIP1, TST, SEMA4C,
MT-CO2, MRFAP1, FLNB, DCAF6, BCAS3, RPL39, ZNG1A, CDH12, SPANXA1, NACA, RAB31, RPS26, RPL22L1, TPD52L1, SNHG1, SYTL2, ANXA9, KRT18, EEF1A1P9, HLA-DRB1, PCLAF, HLA-DRB5, PAICS, MCM7, EIF5A,
RPS18, COPS9, HNRNPA1P10, DDX39A, SLC39A6, SLIRP, PFN2, FTL, H2BC21, CDK2AP1, SULF2, CDK4, PDZK1, COX6C, ACAT2, ANP32B, RPL37A, SERPINA3, RPL5, TUBB, AMIGO2, HSPB8, TUBA1C, IRS1, SGCG,
KPNA2, TBC1D9, RPL30, YWHAE, CXXC5, H3-3B, STC1, NBPF15, FTH1P5, UHRF1, ABAT, RPS3A, RBBP8, H2BC5, SLC7A2, SEM1, RBBP7, ATIC, IFI27, CYP51A1, NOL11, RAD23B, CCT3, SLC38A2, ACTG1,
RAP2C, EIF4A1, UGCG, SPANXC, SYTL5, CCT2, ERH, HSPB1, BZW2, PKIB, UBE2S, FHL2, CTSD, RAD51C, EEF1A1, SRM, GLUL, LOC100506847, TBCB, PTGES3, NAP1L1, MT-ND4, IFITM2, NMD3, C1QBP,
SRSF9, SNRPE, NPY1R, ISOC1, IFITM3, OSR2, TUBA1A, PPIA, IFI6, SNRPD3, RPL6, SNRNP25, CELSR2, RTN4, TPT1, RPS3, KARS1, UNG, SFXN2, EEIG2, FADS1, FBL, RPL36A, SIAH2, RPS2,
ADAR, CBX3, MT-ND3

Study: GSE27444
